Organism: Mus musculus
Source: Enrichr library HDSigDB Mouse 2021
Set type: gene signatures collected for Huntington's disease research
Resource: https://www.hdinhd.org/

Genes (481):
Aasdh, Acbd5, Acss1, Acss3, Actr3, Adcyap1r1, Adgrv1, Adhfe1, Afdn, Ago2, Agpat5, Aida, Aifm3, Ak3, Ak4, Akt3, Amer2, Anapc4, Angptl1, Ankdd1a, Ankib1, Ankrd29, Ankrd44, Ap1g1, Ap1s2,
Apcdd1, Aqp4, Arb2a, Arhgap42, Arhgap5, Arhgef26, Arid1b, Arid2, Arl6ip6, Armc8, Arnt, Arrb1, Asap1, Ash1l, Asph, Asxl1, Asxl2, Atf7, B3gat2, Bbx, Bclaf3, Bdh2, Bloc1s5, Bmpr1b, Btbd7,
Cab39l, Calcoco2, Cald1, Camk2d, Camta1, Ccar1, Ccdc14, Ccdc152, Ccdc50, Ccdc59, Ccnt1, Cdc26, Cdc42se1, Cdca7, Cdk13, Cep85l, Cfap97, Chd2, Chd9, Chdh, Clk4, Cmbl, Cntrl, Coa5, Cops9,
Cox15, Cox16, Cox20, Cpeb4, Crb1, Creb1, Crebrf, Crebzf, Crls1, Crtap, Cwc27, Cwf19l2, Cxxc5, Cybrd1, Daam1, Dcaf12, Dcakd, Dcp1b, Dctn4, Ddhd1, Dennd6a, Dhfr, Dhx30, Diaph3, Dipk2a,
Disp1, Dnajc1, Dnal1, Dpp10, Dpy19l4, Dtna, Dubr, Egln3, Eif2ak4, Eif4ebp2, Elk4, Enah, Entpd2, Entr1, Epc1, Ercc4, Ergic2, Esco1, Ewsr1, F5, Fahd2a, Fam120c, Fam167a, Fam181b, Fam199x,
Fam204a, Fam221a, Fam228b, Farp1, Fbxl3, Fbxo8, Fcho2, Fgd4, Fgfr1op2, Fibin, Fign, Fkbp14, Fmn2, Fmnl2, Fnip1, Foxo3, Frmd6, Fstl5, Gabrg1, Galnt15, Galnt4, Garem1, Gas5, Gask1a, Gask1b,
Gid8, Gigyf2, Gkap1, Glg1, Gli3, Glis3, Gm773, Gmcl1, Gna13, Gng12, Golim4, Golm2, Gopc, Gpatch2l, Gpc6, Gpr180, Gprc5b, Gspt1, Gstm2, Gtf3c6, Hbp1, Hdhd2, Hepacam, Herpud2, Hes6,
Hif3a, Hmgb1, Hnrnpd, Hnrnpr, Ice2, Ifngr1, Igdcc4, Il17d, Il17rb, Il17rd, Ing3, Inip, Ino80d, Ipo8, Irag1, Irf2bp2, Itgb8, Itpkb, Jmy, Kansl1, Kat6a, Katnbl1, Kctd15, Kctd18, Kctd20,
Kctd6, Kdsr, Khdrbs3, Kif1b, Kif9, Klf3, Klhl24, Klhl5, Kmt2c, Kmt5b, Krr1, Krtcap2, Lats2, Lcorl, Leprot, Lifr, Lin52, Lix1, Llph, Lman1, Lonrf3, Lpp, Lrig2, Lrp10, Lsamp,
Ltbp3, Ltn1, Lypd6, Lyrm2, Maco1, Maml2, Map3k13, Map3k2, Mapda, Masp1, Mast4, Mbnl3, Mdm4, Megf10, Mettl16, Mga, Mgme1, Mib1, Mif4gd, Mknk1, Mkx, Mon1b, Mrpl27, Msi2, Mtarc2,
Mthfd2l, Mtmr3, Mtpap, Mvb12a, Mylk, Naa25, Nadk2, Ndufs8, Nebl, Neo1, Nfia, Nfib, Nhs, Nin, Nipbl, Nktr, Nln, Nmd3, Npas3, Npl, Npm1, Nsmce1, Nsun6, Nub1, Nucks1,
Nudt12, Numb, Oard1, Ogfrl1, Oma1, Osbpl11, Osgepl1, Otos, Pacrgl, Pald1, Pan3, Papln, Paqr8, Parp11, Parp8, Pax6, Pcdhb22, Pcgf5, Pcyt1a, Pde11a, Pfkfb2, Pggt1b, Phactr2, Phactr3, Phkb,
Phospho2, Phyhd1, Pigm, Pik3c2a, Pirt, Pla2g12a, Plekhh2, Plin5, Pmp2, Pnisr, Poc1b, Pogk, Polk, Polr3e, Pon2, Pou2f1, Pou3f2, Ppara, Ppid, Ppm1a, Ppm1k, Ppp4r2, Prdm16, Prkaa1, Prkar2a,
Prkd3, Prkg1, Prpf38a, Psat1, Psd2, Ptar1, Ptpn14, Qser1, Rab10, Rab12, Rab28, Rab34, Ralgapa2, Rassf4, Rassf8, Raver2, Rbak, Rbbp4, Rbm17, Resf1, Rev3l, Rftn2, Rfx3, Rfx4, Rfx7,
Rhobtb3, Rilpl2, Rmdn1, Rnf135, Rnf182, Rnf19a, Rnf20, Rnpc3, Rora, Rorb, Rp9, Rpl22l1, Rrm2b, Rsu1, Sall1, Sav1, Scaf11, Sdccag8, Sdk2, Sec22c, Selenok, Septin2, Serbp1, Serf2, Ska2,
Slc14a1, Slc15a2, Slc15a4, Slc16a9, Slc18b1, Slc22a3, Slc24a4, Slc25a18, Slc25a36, Slc25a48, Slc38a9, Slc44a2, Slc7a2, Slfn5, Smad1, Smad4, Smad5, Smad9, Snapin, Snhg5, Snrpn, Snx5, Son, Sox6, Sp1,
Sp4, Spire1, Sptbn1, Spx, Srek1, Srsf4, Sspn, Ssr3, St6galnac3, Stard7, Stk33, Ston2, Stox1, Stt3b, Stx17, Styx, Sumf2, Synpo2, Taf15, Taf1d, Taok1, Tapt1, Tcf4, Tcf7l2, Tead1,
Tfcp2l1, Tgfb2, Tgfbr3, Thoc2l, Tlcd5, Tmem107, Tmem14c, Tmem150c, Tmem216, Tmem237, Tmem256, Tmem267, Tnrc6b, Trim13, Trmt13, Trps1, Tshz2, Ttc14, Ttc17, Twsg1, Txnl1, U2surp, Uba6, Ubn2, Ubxn2a,
Uhrf1, Ulk4, Uqcrc2, Usf3, Usp34, Usp47, Usp53, Vps13c, Wac, Wdr11, Wtap, Yap1, Yme1l1, Zbed6, Zbtb10, Zbtb20, Zbtb33, Zbtb34, Zbtb41, Zc3h12c, Zcchc7, Zdhhc21, Zfas1, Zfhx3, Zfp62,
Zfp91, Zfyve21, Zgrf1, Zhx1, Zmat3, Znrf3

Gene list: Genes Up-Regulated In HD Grade 4 Markers In Human Caudate Nucleus (HG-U133B) GSE3790
Study: GSE3790
